DTP3_NCI-H23
Homo sapiens, Harmonizome dataset Tahoe Therapeutics Tahoe 100M Perturbation Atlas

DTP3 perturbation in NCI-H23 cell line (Tahoe Therapeutics)

Set type: drug perturbation
Association: gene-drug perturbation associations by differential expression of gene following drug perturbation
Measurement: gene expression by RNA-seq

Increased expression (100):
- TRIO (trio Rho guanine nucleotide exchange factor)
- THSD4 (thrombospondin type 1 domain containing 4)
- RPL37A (ribosomal protein L37a)
- RPS3 (ribosomal protein S3)
- RPS12 (ribosomal protein S12)
- RPL35A (ribosomal protein L35a)
- PLEC (plectin)
- RPL37 (ribosomal protein L37)
- AKAP12 (A-kinase anchoring protein 12)
- GRAMD1B (GRAM domain containing 1B)
- SMAD3 (SMAD family member 3)
- RPS6 (ribosomal protein S6)
- EEF2 (eukaryotic translation elongation factor 2)
- HLA-B (major histocompatibility complex, class I, B)
- SRRM2 (serine/arginine repetitive matrix 2)
- RPL11 (ribosomal protein L11)
- IFI6 (interferon alpha inducible protein 6)
- RPS27 (ribosomal protein S27)
- TXNRD1 (thioredoxin reductase 1)
- PTPRF (protein tyrosine phosphatase receptor type F)
- KMT2D (lysine methyltransferase 2D)
- HNRNPH1 (heterogeneous nuclear ribonucleoprotein H1)
- LUC7L3 (LUC7 like 3 pre-mRNA splicing factor)
- MYH9 (myosin heavy chain 9)
- NONO (non-POU domain containing octamer binding)
- RPL31 (ribosomal protein L31)
- DCAF8 (DDB1 and CUL4 associated factor 8)
- ARID1A (AT-rich interaction domain 1A)
- OGT (O-linked N-acetylglucosamine (GlcNAc) transferase)
- RPL36 (ribosomal protein L36)
- RPS19 (ribosomal protein S19)
- PPM1L (protein phosphatase, Mg2+/Mn2+ dependent 1L)
- SENP6 (SUMO specific peptidase 6)
- ACTN1 (actinin alpha 1)
- RNF213 (ring finger protein 213)
- RPL3 (ribosomal protein L3)
- RPS17 (ribosomal protein S17)
- DIDO1 (death inducer-obliterator 1)
- PFKP (phosphofructokinase, platelet)
- HSPA8 (heat shock protein family A (Hsp70) member 8)
- SEMA3C (semaphorin 3C)
- PTPRN2 (protein tyrosine phosphatase receptor type N2)
- CAP1 (cyclase associated actin cytoskeleton regulatory protein 1)
- HNRNPA1 (heterogeneous nuclear ribonucleoprotein A1)
- NUMA1 (nuclear mitotic apparatus protein 1)
- SHB (SH2 domain containing adaptor protein B)
- CEP250 (centrosomal protein 250)
- IQGAP3 (IQ motif containing GTPase activating protein 3)
- KRT18 (keratin 18)
- MAD1L1 (mitotic arrest deficient 1 like 1)
- RPL9 (ribosomal protein L9)
- RLIM (ring finger protein, LIM domain interacting)
- PRRC2A (proline rich coiled-coil 2A)
- PTP4A2 (protein tyrosine phosphatase 4A2)
- SQSTM1 (sequestosome 1)
- NCOR2 (nuclear receptor corepressor 2)
- ARPC2 (actin related protein 2/3 complex subunit 2)
- MINK1 (misshapen like kinase 1)
- CALD1 (caldesmon 1)
- STAT1 (signal transducer and activator of transcription 1)
- CTDSP2 (CTD small phosphatase 2)
- HNRNPD (heterogeneous nuclear ribonucleoprotein D)
- RPL13A (ribosomal protein L13a)
- YBX3 (Y-box binding protein 3)
- ADARB2 (adenosine deaminase RNA specific B2 (inactive))
- UBR4 (ubiquitin protein ligase E3 component n-recognin 4)
- PRELID3B (PRELI domain containing 3B)
- WDR43 (WD repeat domain 43)
- INTS1 (integrator complex subunit 1)
- GOLGA3 (golgin A3)
- AATF (apoptosis antagonizing transcription factor)
- GSE1 (Gse1 coiled-coil protein)
- HMGA2 (high mobility group AT-hook 2)
- FLNA (filamin A)
- CTSL (cathepsin L)
- PTPN12 (protein tyrosine phosphatase non-receptor type 12)
- MKRN1 (makorin ring finger protein 1)
- ATP11A (ATPase phospholipid transporting 11A)
- POTEF (POTE ankyrin domain family member F)
- CNBP (CCHC-type zinc finger nucleic acid binding protein)
- TJP1 (tight junction protein 1)
- PTK2 (protein tyrosine kinase 2)
- EEF1A1 (eukaryotic translation elongation factor 1 alpha 1)
- HMOX1 (heme oxygenase 1)
- UBQLN4 (ubiquilin 4)
- HLA-A (major histocompatibility complex, class I, A)
- MPRIP (myosin phosphatase Rho interacting protein)
- DDX39B (DExD-box helicase 39B)
- MIDEAS (mitotic deacetylase associated SANT domain protein)
- PNN (pinin, desmosome associated protein)
- LSM12 (LSM12 homolog)
- IGF1R (insulin like growth factor 1 receptor)
- DCTN1 (dynactin subunit 1)
- NR4A1 (nuclear receptor subfamily 4 group A member 1)
- CMIP (c-Maf inducing protein)
- ACIN1 (apoptotic chromatin condensation inducer 1)
- CRIM1 (cysteine rich transmembrane BMP regulator 1)
- SON (SON DNA and RNA binding protein)
- KPNB1 (karyopherin subunit beta 1)
- DCBLD2 (discoidin, CUB and LCCL domain containing 2)

Decreased expression (100):
GAPDH, UBC, HSP90AB1, TFPI2, HSP90B1, HSPA5, PDE4D, LRPPRC, NIPBL, VIM, TOP2A, TM4SF1, RPS27A, EIF4A1, SLC2A3, ATP1B3, PABPC1, ERO1A, ENO1, CANX, IMMP2L, CALM2, SMCHD1, PTGES3, MCL1,
ASH1L, PTMA, ARL6IP1, ITPR2, HSP90AA1, AHNAK, PCBP2, ZCCHC7, ACTR2, PDIA3, RPS21, CCND2, HSPD1, MDGA2, KDM2A, PDIA4, PDIA6, GNAS, CSDE1, NUCKS1, POLR2A, ZNF207, RPL23, RRM2, SRP72,
STAU1, SRRM1, TANC2, NF1, SMC4, NPM1, RAB1A, RAB7A, PRKDC, H1-0, TPX2, TAX1BP1, SYNE2, PRELID2, PREPL, TUBA1B, MKLN1, CAPZA1, GOLGA4, PPP1CC, ITGB1, PKM, LMAN1, OSMR, RHOA,
P4HB, ZNF638, IGF2BP3, SPDYA, MBD5, PPFIA1, SCAF11, VCP, S100A10, GPHN, WDPCP, CCND1, KMT2A, DDX5, TOP1, PITPNC1, CDK12, CCT4, SCD, XRCC5, JMJD1C, HDAC8, PDE10A, DEK, WASF2
